WDR1
Homo sapiens, CM4AI KOLF21J CRISPRi Gene Perturbation Atlas, Harmonizome

Up-regulated genes (312):
AADACL3, ABCA1, ABHD15, ABO, ACADL, ACAP1, ACRV1, ACTA1, ACTL8, ADAP1, ADORA1, ADRB1, AIP, AK1, ALDH3B1, AMER3, ANAPC2, ANKRD7, ANXA8, AP1B1, APOA1, APOL1, APOL6, ARHGAP15, ARMCX2,
ARPIN, ARSI, ATIC, ATOH8, AVPR1A, AZIN1, BBS5, BCO1, BEAN1, BTK, C1orf210, C1orf87, C20orf144, C20orf202, C3, C3orf49, C5AR1, C9orf152, CACNB1, CACNG3, CAMP, CARD9, CCDC174, CCDC62, CCDC9,
CCR9, CD200R1, CD300LF, CD68, CEP19, CFAP221, CFAP44, CFAP97D2, CHIC1, CHL1, CITED1, CKAP2L, CLCNKA, CLDN23, CLEC19A, CNNM1, CNTN5, COL17A1, CPLANE2, CSRNP1, CWH43, CYBA, CYBB, CYGB, CYP2A13,
DAGLA, DCLK3, DDTL, DDX4, DES, DGAT2L6, DHX30, DIP2B, DLL3, DNAH8, DNAJC28, DNAJC5G, DNHD1, DOK2, DPPA3, DRC5, DUOX2, EDAR, ELF4, ERAP2, ERICH5, EXOC3L2, FAM162B, FAM167A, FAM167B,
FAM8A1, FBP1, FGF22, FKBPL, FNDC7, FRMPD1, G0S2, GAS2L1, GBA3, GDPD2, GGT5, GGTA1, GJB3, GPATCH11, GPR162, GPR20, GPR3, GPSM1, GTF2IRD2, GTSF1, H2BC9, H3-7, H3C13, HAMP, HES4,
HID1, HMGA1, HNF1A, HPCAL4, HSD17B13, ID4, IFT46, IGF1, IL11, IL18, INHA, IRF4, IRF9, IRX4, JSRP1, KCNA6, KCNAB3, KCNIP3, KCNJ8, KCNK2, KCNMB1, KHDC1, KIF23, KLK5, KRT86,
LGR5, LHX8, LILRB3, LMBR1L, LRP1B, LRRC2, LRRC70, LRRC8E, LRRC9, MAGIX, MAPK15, MAS1, MAX, MCMDC2, MEF2C, MFNG, MPP4, MT2A, MYH15, MYL3, MYO18B, NAP1L4, NBPF10, NCCRP1, NDRG1,
NEIL1, NFE2L1, NLRP1, NPIPB15, NTNG2, NUDT17, ODAD1, OR51I2, OR52N4, OSBP2, OTP, OVGP1, PABPC1L2A, PCDHA7, PCDHAC1, PCDHGA9, PCSK9, PDE11A, PDGFB, PEX12, PFKFB3, PI15, PLB1, PLEKHB2, PLEKHG7,
PLK5, PNLDC1, PNLIPRP1, POLR2L, PPARGC1A, PPIL2, PPP1CA, PPP4R4, PRAG1, PROK2, PROX1, PROZ, PRR29, PRSS27, PSD, PSMB9, PSPN, PTGER3, PTPRQ, PVALEF, PYGM, RAB5A, RAMP3, RAPSN, RASA4,
RBFOX1, RDH16, RECQL4, REEP4, RETNLB, RFPL2, RGL4, RHEX, RHOJ, RNASE4, RNF187, ROM1, RPRM, SAXO5, SELL, SEMA3B, SEPSECS, SERPINE1, SIL1, SIX2, SLC18B1, SLC1A5, SLC22A31, SLC25A53, SLC30A3,
SLC46A1, SLC7A1, SMIM14, SMIM47, SMO, SNAP23, SNRK, SORL1, SOST, SPATA32, SPIN1, SPP2, SRF, SRL, ST3GAL6, ST8SIA4, STAR, STARD10, STARD5, STOML1, SUMO4, SYBU, SYF2, SYT15B, TBX15,
TBX22, TCL1A, TEX19, TLR5, TMEM145, TMEM190, TMEM215, TMEM276-ZFTRAF1, TMEM81, TMSB15C, TNFAIP8L2-SCNM1, TNR, TNS2, TPTE, TRIM31, TRIM72, TUBG1, UNC5A, UNC93A, USP2, USP35, VPREB3, VSTM2L, VWF, WDR88,
ZFAND2B, ZGLP1, ZNF169, ZNF219, ZNF223, ZNF296, ZNF337, ZNF541, ZNF658, ZNF773, ZSCAN22, ZYG11B
